Organism: Homo sapiens
Source: CM4AI KOLF21J CRISPRi Gene Perturbation Atlas, Harmonizome

Up-regulated genes (241):
SUMF2, MYO1E, AKAP14, ATP13A4, USP50, HCRTR1, CRIP2, SLC39A7, MAP2K7, WNT6, TRNP1, FABP12, CD300LG, ZNF770, H3-7, GPR176, PEBP4, CLEC7A, CTRC, PLPP4, SPMIP9, MYOZ2, TMEM88, SMIM38, DMRTB1,
CNTN6, PKD1, DHRS3, PRAP1, C2CD4B, CEBPE, SBF2, PELI1, ALDH8A1, SRD5A2, IRF5, FITM2, BEND2, PLA2G2C, CX3CL1, KCTD9, GNG8, CHMP5, CD19, KCNA3, IL27, EFNA4, A3GALT2, OR2A42, CALHM3,
IFI27L2, FAM219B, RASSF3, MAGIX, S100B, LURAP1L, LMOD2, CD48, AIFM3, LGR5, POMZP3, IGIP, PAX7, OR52A5, CCDC87, MRPL42, CPLX1, H3-5, TTLL11, CYP3A4, OR10A2, C10orf67, LGALS2, GPX1, KIAA1755,
MPV17L, ANKRD62, KCNE1, LOC107986837, NLRP14, PI16, FAM111B, ETV2, NPNT, CRYGS, OR2A7, PHKA1, CCDC92, CD80, CSAG3, CCL15, RUMY2, MARCOL, SIGLEC11, ANAPC1, CSTL1, BSX, CLEC2A, FAM167A, AKR1C2,
PDZRN4, CMKLR1, CXorf65, HTR6, KIF13A, WDHD1, CD8B, HBG2, PRSS22, SIRPB2, LOC122539214, TMIGD1, GMFG, SULT1A4, C19orf67, GJB7, FAM171A1, SERPINA1, MED12, NT5C1B, SLC12A3, JADE3, COX10, S100A1, ATP11B,
GPRC6A, NRSN1, NME1, NPPA, PENK, SAXO4, DUSP13B, SDR39U1, NUTM2G, C8G, CALHM5, RIPPLY2, ASAH2, SLC30A4, ASCL5, DENND1A, TRIM60, RANBP9, NTN5, FAM3D, CFAP99, NPPC, SYTL4, TMEM217, APLNR,
SLX1A, SLC25A45, GOLGA6L2, TNFSF15, UBE2U, GPR12, TENT4B, SERPINB3, ZNF684, WDR33, PBOV1, TBC1D23, WFDC3, GRIN1, SYCP2, KDM3B, TMEM60, PRB2, SMCO3, PTGER1, SPSB2, THEM5, ACP1, SVOP, SYCP1,
ERBB3, GPR179, CD8A, GABRA1, CBLIF, MYOCOS, PHLPP2, PTH1R, MSLN, IRX5, CERS3, PTPRG, NPIPA8, SLC5A9, MROH2B, SCNN1B, AMIGO3, SLFN12L, SCNN1D, EIF4E2, ABCA4, SIX2, FCER1G, LTF, SLC16A8,
SWT1, YIPF7, SMIM23, KLLN, PTH2, SCARB2, SLC17A6, SLC46A3, HCAR3, LEP, DENND2D, SYT15B, MILR1, QRFPR, IHH, MESP1, USH1G, OR56A5, RFPL2, PRR19, MYCL, C11orf96, ZNF596, HNF1B, VSIG10L2,
RSPO2, FAM216A, BMPR1A, NRROS, TMC2, QRFP, ZDHHC17, PRDM8, MGAT5, ITGAM, DYNLT3, SLC28A3, CD200R1, ZCCHC18, HSPE1, TEX15

Silenced gene: ABRA
